UBB
Homo sapiens, Harmonizome dataset LINCS L1000 CMAP CRISPR Knockout Consensus Signatures

ubiquitin B. This gene encodes ubiquitin, one of the most conserved proteins known. Ubiquitin has a major role in targeting cellular proteins for degradation by the 26S proteosome. It is also involved in the maintenance of chromatin structure, the regulation of gene expression, and the stress response. Ubiquitin is synthesized as a precursor protein consisting of either polyubiquitin chains or a single ubiquitin moiety fused to an unrelated protein. This gene consists of three direct repeats of the ubiquitin coding sequence with no spacer sequence. Consequently, the protein is expressed as a polyubiquitin precursor with a final amino acid after the last repeat. An aberrant form of this protein has been detected in patients with Alzheimer's disease and Down syndrome. Pseudogenes of this gene are located on chromosomes 1, 2, 13, and 17. Alternative splicing results in multiple transcript variants. [provided by RefSeq, Aug 2013] (NCBI Entrez Gene Database, 7314)

Link: https://ncbi.nlm.nih.gov/gene/7314
Set type: gene perturbation
Association: gene-gene associations by differential expression of gene A following perturbation of gene B
Measurement: gene expression by L1000 assay

Increased expression (249):
KRT14, MMP7, LTF, TACSTD2, KRT5, CD9, GNAS, KRT17, PPP1R3C, JAG1, KRT15, SORBS2, MSMB, AQP3, CSTA, S100A8, TM9SF3, CD40, SLC7A5, MMP9, CHI3L1, PLCB1, GABRP, MUC5B, BLNK,
TM4SF1, TARP, CKAP4, SOX9, KRT13, CRYBG1, ASNS, KRT7, S100A10, ACTA1, SLC30A1, OSBPL10, PERP, KRT16, LPAR6, DSP, USP7, KRT6A, CYP4B1, MICAL2, AMDHD2, TSPAN8, NKX3-1, BAMBI, COL11A1,
SIRT3, EDNRA, KLHL41, NRIP1, APLP2, BGN, TPM2, ECM1, TNNI2, FLRT3, MYOT, ARNT2, SDC4, DNM1L, MYH2, RGS13, MYBPC1, S100P, TP63, KCTD5, ACTC1, PRSS8, WWC1, MET, ID4,
CDC42EP3, CYP1B1, MSLN, JCHAIN, PEG10, GRN, TBX3, ZBED2, ARHGAP5, ENC1, NELL1, TNNC2, CRISP3, SCGB1A1, FLNA, EMP1, PLAUR, IDH1, DEFA4, AZGP1, TNFRSF12A, HBD, MYL2, MBNL2, CADM1,
SFN, EFR3A, EPHA2, CYP27B1, LIPG, FOLR1, ATP2A1, PKP1, S100A2, TGM2, CXCL13, INHBA, ACP3, SFTPD, ANOS1, BIRC2, MB, RFTN1, ATP2A2, CHST15, KRT34, ATF5, IGFBP2, KCNN4, CKM,
PTK2, QPCT, PTPRK, MEST, CAB39, TGFA, KRT18, CUL3, KRT6B, GALNT3, TSC22D1, H1-10, RRP12, ZNF185, PRKCA, COG7, FZD7, LYPD1, PDGFC, YPEL5, OXSR1, FHL1, TCAP, KCNAB1, OBSL1,
MXI1, A2M, ETHE1, TPSAB1, SPATS2L, PLPP3, F5, ALDH5A1, CHPT1, KLK3, POU2AF1, MMP16, MAGEB2, FOXC1, PLAAT1, LIMCH1, SOCS2, SSX1, PLXNB2, DLX2, DGKA, KLK2, EXT1, PTN, CA3,
SERPINA1, PALLD, KRT19, MYL1, ITGA8, RELB, IL13RA2, TNFSF10, PCOLCE2, CDH3, EIF5A, BPI, CCR2, PSCA, HSPH1, PHLDA1, IFT57, SLC6A8, MNS1, PKD1P1, PKIA, SMPX, SOWAHC, LPIN1, PSAP,
MLF2, DOCK4, RCAN1, EHD3, CTSE, ADAM22, ZNF264, SDC1, CLCA2, DDIT3, CX3CL1, VGLL4, TACC2, CSGALNACT1, CD79A, TTN, ADAM8, SPINT2, CSRP3, CXCR4, VEGFA, NUCB1, TSPAN1, PDZK1IP1, CHIC2,
BANK1, SLC14A1, MXRA7, SNAI2, SERPINB5, CLCN4, SCPEP1, SLC34A2, MAGI2, RAMP1, PRSS21, NFATC3, TMC5, TNNT1, S100A14, ROCK2, PCP4, ORC1, LUM, CTNND1, TMEM131L, CTSD, CLEC10A, C1R

Decreased expression (250):
GAPDH, AKR1C3, ACKR3, ID2, TIMM22, UCHL1, SRPX2, TFF3, TWIST1, HSPA2, AKR7A2, EPHB2, DNMT3A, TIMM9, HLA-DRA, CELF2, GPX2, PIR, BNC2, PLAGL1, HCLS1, TGFBR3, PXDN, KRT23, HAL,
NTS, PTGER3, TSPAN6, LSM5, TYRP1, SNRPE, CCL4, AHNAK2, SCGB2A2, ITM2A, SELENOP, SERPINF1, GLOD4, TNFSF4, AKR1B10, HLA-F-AS1, CTTN, TFF1, AKR1C2, NID2, ERAP2, MCOLN1, IMPA2, HOXB7, CAV1,
CARMIL1, CA12, CBX1, AKR1C1, LAMA4, WSB1, NRN1, RUNX3, PMEL, DNAJA3, UPK1B, FBN1, MFNG, CYB561, STK10, FADS1, CDCA4, DDX39A, LYRM4, SCGB1D2, MMP3, CX3CR1, PLXNC1, PBK, GNG11,
FAR2, CHEK2, SLC2A10, HACD3, PFKP, NSG1, NDC1, SLC26A2, KIF14, RUFY2, MBD1, EBLN2, SPON2, ZBTB20, CNPY3, RAPSN, BCHE, GPR143, PLSCR4, DCHS1, GALNT10, AKR7A3, CDC20, GCH1, ENPP2,
BATF3, ASRGL1, ARID4A, NBL1, SERPINB9, MECOM, PCLAF, BPHL, PIP4K2A, RORA, CENPX, ATP8B1, CLEC2B, SNRPG, KLK6, CD300A, CCNF, PLOD2, TGFBR2, MRPS30, RGS1, BTNL8, SCG5, RPA3, RNASE1,
SOX17, RPS6KA5, PSMD11, FBN2, PSMB3, CCNA2, MSX1, ELAVL1, RABGGTB, RPS17, CPT1A, HLA-DRB1, P2RX4, GUCY1A1, PCCA, PWP1, CXCL3, NME1, CDKN1C, ANGPTL2, TYR, LAGE3, THBS4, ANO1, L1TD1,
CXCL14, ANKS1A, PCDH17, OLFML3, PCK1, STEAP1, CD69, DUSP1, GPR37, ATP5MC2, GLDC, MMP12, FCGBP, GAS1, GAB2, ZIC1, CYBC1, MARCKS, LORICRIN, RSRC1, ZNF160, SERPINB4, SRGN, TNFAIP6, PI3,
PTGER4, SASH1, RBM3, ZNF721, SAMSN1, SLC12A2, SLC27A2, FBXW12, GAL, GUCY1B1, SYNGR2, LONP2, SF3B5, SRSF10, TMEM47, RAPGEF5, POLR2H, CBR3, RBL2, SPTBN1, CXCL8, ZNF423, NLE1, SKAP2, HILPDA,
UGT2B15, ASCL1, ALDH1A2, LRRFIP1, FERMT2, PMVK, HPGD, CNOT7, ACD, CXCL5, SPDEF, CCNG1, SCGB2A1, TP53, CSF2RB, SRPX, CNN3, ELOVL5, ELOVL1, MRM3, APLP1, CCKBR, TCTN2, WARS2, MYG1,
COX17, SEC61G, EGLN3, RBBP4, NAP1L1, GOLT1B, TARBP1, LSM6, DCTPP1, NAT1, FAM162A, CDSN, CCDC86, KLF6, SYT1, TFPI2, ABCC4, HLA-E, CIB1, S1PR1, TAF1D, HTATIP2, RPL13A, MRPL11, DIRAS3
